Organism: Homo sapiens
Source: Enrichr library LINCS L1000 Chem Pert
Set type: genes differentially expressed after treatment with a drug or compound
Resource: https://clue.io/

Up-regulated or higher (41):
ABCG1, ALCAM, ATP5F1E, BACE2, BCHE, CA12, CD200, DCHS1, DLK1, EFEMP1, EIF5A, FABP4, FAS, GNG10, IFI6, IFIT1, IFITM1, IGFBP2, IGHD, IGHM, IGKC, LANCL1, LAPTM4B, LPAR6, LPL,
LSM5, MX1, P4HTM, PIK3C2B, PKIA, PSPH, PTP4A3, RBP1, SEL1L3, SELENOW, SLC39A6, SORD, SULT1C2, TMSB15A, TSPAN13, TUSC3

Down-regulated or lower (129):
- KRT6B (keratin 6B)
- SMAD3 (SMAD family member 3)
- NUP153 (nucleoporin 153)
- ADRB2 (adrenoceptor beta 2)
- SPRY2 (sprouty RTK signaling antagonist 2)
- GSPT2 (G1 to S phase transition 2)
- TENT5A (terminal nucleotidyltransferase 5A)
- DUSP2 (dual specificity phosphatase 2)
- FBXL12 (F-box and leucine rich repeat protein 12)
- YRDC (yrdC N6-threonylcarbamoyltransferase domain containing)
- GADD45A (growth arrest and DNA damage inducible alpha)
- CDC25A (cell division cycle 25A)
- TOB1 (transducer of ERBB2, 1)
- SLC5A3 (solute carrier family 5 member 3)
- TGFBR3 (transforming growth factor beta receptor 3)
- ENC1 (ectodermal-neural cortex 1)
- WEE1 (WEE1 G2 checkpoint kinase)
- ADO (2-aminoethanethiol dioxygenase)
- JMJD6 (jumonji domain containing 6, arginine demethylase and lysine hydroxylase)
- CCNL1 (cyclin L1)
- FASTKD5 (FASTK mitochondrial RNA regulator 5)
- GTF2B (general transcription factor IIB)
- MIR22HG (MIR22 host gene)
- NFKBIA (NFKB inhibitor alpha)
- PFKFB3 (6-phosphofructo-2-kinase/fructose-2,6-biphosphatase 3)
- MAFF (MAF bZIP transcription factor F)
- FOSL1 (FOS like 1, AP-1 transcription factor subunit)
- NR4A2 (nuclear receptor subfamily 4 group A member 2)
- AURKA (aurora kinase A)
- CST1 (cystatin SN)
- GAS1 (growth arrest specific 1)
- SCGB1D2 (secretoglobin family 1D member 2)
- CDKN2AIP (CDKN2A interacting protein)
- CELF2 (CUGBP Elav-like family member 2)
- GEM (GTP binding protein overexpressed in skeletal muscle)
- MED17 (mediator complex subunit 17)
- SERTAD2 (SERTA domain containing 2)
- BMP2 (bone morphogenetic protein 2)
- IGFBP6 (insulin like growth factor binding protein 6)
- SLC19A2 (solute carrier family 19 member 2)
- S100A8 (S100 calcium binding protein A8)
- MAFB (MAF bZIP transcription factor B)
- FN1 (fibronectin 1)
- RAP2B (RAP2B, member of RAS oncogene family)
- GPRC5A (G protein-coupled receptor class C group 5 member A)
- TRIM36 (tripartite motif containing 36)
- VPS37B (VPS37B subunit of ESCRT-I)
- IRS2 (insulin receptor substrate 2)
- SLC20A1 (solute carrier family 20 member 1)
- GADD45B (growth arrest and DNA damage inducible beta)
- EPHA2 (EPH receptor A2)
- AMOTL2 (angiomotin like 2)
- MAPK6 (mitogen-activated protein kinase 6)
- BMP4 (bone morphogenetic protein 4)
- KLF4 (KLF transcription factor 4)
- SIK1 (salt inducible kinase 1)
- JUNB (JunB proto-oncogene, AP-1 transcription factor subunit)
- BRD2 (bromodomain containing 2)
- FEM1C (fem-1 homolog C)
- PTX3 (pentraxin 3)
- ADORA2B (adenosine A2b receptor)
- CDCA4 (cell division cycle associated 4)
- CDC42EP4 (CDC42 effector protein 4)
- NR4A3 (nuclear receptor subfamily 4 group A member 3)
- F3 (coagulation factor III, tissue factor)
- ADM (adrenomedullin)
- CCN2 (cellular communication network factor 2)
- SPATA2 (spermatogenesis associated 2)
- TIPARP (TCDD inducible poly(ADP-ribose) polymerase)
- YTHDF1 (YTH N6-methyladenosine RNA binding protein F1)
- SMAD7 (SMAD family member 7)
- CEBPB (CCAAT enhancer binding protein beta)
- IER2 (immediate early response 2)
- AHNAK (AHNAK nucleoprotein)
- IER5 (immediate early response 5)
- LDLR (low density lipoprotein receptor)
- MCL1 (MCL1 apoptosis regulator, BCL2 family member)
- PHLDA2 (pleckstrin homology like domain family A member 2)
- IRF1 (interferon regulatory factor 1)
- DYRK1A (dual specificity tyrosine phosphorylation regulated kinase 1A)
- SOX9 (SRY-box transcription factor 9)
- SORL1 (sortilin related receptor 1)
- SGK1 (serum/glucocorticoid regulated kinase 1)
- PHLDA1 (pleckstrin homology like domain family A member 1)
- CDK5R1 (cyclin dependent kinase 5 regulatory subunit 1)
- NXT1 (nuclear transport factor 2 like export factor 1)
- AHR (aryl hydrocarbon receptor)
- NOTCH2 (notch receptor 2)
- ZFP36L1 (ZFP36 like 1 zinc finger CCCH-type)
- DUSP4 (dual specificity phosphatase 4)
- TGIF1 (TGFB induced factor homeobox 1)
- HIC2 (HIC ZBTB transcriptional repressor 2)
- DNAJB1 (DnaJ heat shock protein family (Hsp40) member B1)
- KLF10 (KLF transcription factor 10)
- TAF1D (TATA-box binding protein associated factor, RNA polymerase I subunit D)
- RNF111 (ring finger protein 111)
- TMEM70 (transmembrane protein 70)
- DDIT4 (DNA damage inducible transcript 4)
- TOB2 (transducer of ERBB2, 2)
- STK26 (serine/threonine kinase 26)
- JAG1 (jagged canonical Notch ligand 1)
- RPL37A (ribosomal protein L37a)
- RBM15 (RNA binding motif protein 15)
- IER3 (immediate early response 3)
- TSC22D2 (TSC22 domain family member 2)
- ZFP36L2 (ZFP36 like 2 zinc finger CCCH-type)
- SNAI2 (snail family transcriptional repressor 2)
- DUSP5 (dual specificity phosphatase 5)
- THBS1 (thrombospondin 1)
- ZFAND5 (zinc finger AN1-type containing 5)
- NRN1 (neuritin 1)
- MAT2A (methionine adenosyltransferase 2A)
- AHNAK2 (AHNAK nucleoprotein 2)
- BTG1 (BTG anti-proliferation factor 1)
- SNIP1 (Smad nuclear interacting protein 1)
- FZD7 (frizzled class receptor 7)
- NFIL3 (nuclear factor, interleukin 3 regulated)
- FABP7 (fatty acid binding protein 7)
- TUFT1 (tuftelin 1)
- HMGCR (3-hydroxy-3-methylglutaryl-CoA reductase)
- PLAGL2 (PLAG1 like zinc finger 2)
- EGR2 (early growth response 2)
- SUV39H1 (SUV39H1 histone lysine methyltransferase)
- CCNF (cyclin F)
- KRT19 (keratin 19)
- MYC (MYC proto-oncogene, bHLH transcription factor)
- HES1 (hes family bHLH transcription factor 1)
- NET1 (neuroepithelial cell transforming 1)
- DUSP6 (dual specificity phosphatase 6)

Gene list: LJP005 MDAMB231 3H-CGP-60474-0.37
